Set: LY-2584702 (tosylate salt)_J82
Species: Homo sapiens
Database: Harmonizome dataset Tahoe Therapeutics Tahoe 100M Perturbation Atlas
Description: LY-2584702 (tosylate salt) perturbation in J82 cell line (Tahoe Therapeutics)
Set type: drug perturbation
Association: gene-drug perturbation associations by differential expression of gene following drug perturbation
Measurement: gene expression by RNA-seq

Increased expression (100):
- PLOD2 (procollagen-lysine,2-oxoglutarate 5-dioxygenase 2)
- GAPDH (glyceraldehyde-3-phosphate dehydrogenase)
- HSP90AA1 (heat shock protein 90 alpha family class A member 1)
- MYH9 (myosin heavy chain 9)
- MT2A (metallothionein 2A)
- PABPC1 (poly(A) binding protein cytoplasmic 1)
- LDHA (lactate dehydrogenase A)
- FTL (ferritin light chain)
- HSPD1 (heat shock protein family D (Hsp60) member 1)
- NEDD4L (NEDD4 like E3 ubiquitin protein ligase)
- TEAD1 (TEA domain transcription factor 1)
- B2M (beta-2-microglobulin)
- HNRNPA1 (heterogeneous nuclear ribonucleoprotein A1)
- EIF4G2 (eukaryotic translation initiation factor 4 gamma 2)
- MKI67 (marker of proliferation Ki-67)
- TLE4 (TLE family member 4, transcriptional corepressor)
- ASAP1 (ArfGAP with SH3 domain, ankyrin repeat and PH domain 1)
- PTK2 (protein tyrosine kinase 2)
- DEK (DEK proto-oncogene)
- KTN1 (kinectin 1)
- HNRNPA2B1 (heterogeneous nuclear ribonucleoprotein A2/B1)
- ANXA1 (annexin A1)
- GOLGB1 (golgin B1)
- MSN (moesin)
- ABL2 (ABL proto-oncogene 2, non-receptor tyrosine kinase)
- CD44 (CD44 molecule (IN blood group))
- HLA-E (major histocompatibility complex, class I, E)
- KRT8 (keratin 8)
- SLIT2 (slit guidance ligand 2)
- HEG1 (heart development protein with EGF like domains 1)
- ANP32B (acidic nuclear phosphoprotein 32 family member B)
- HIVEP2 (HIVEP zinc finger 2)
- CLIC4 (CLIC family member 4)
- SYNE2 (spectrin repeat containing nuclear envelope protein 2)
- IL6ST (interleukin 6 cytokine family signal transducer)
- LAMC1 (laminin subunit gamma 1)
- ZNF841 (zinc finger protein 841)
- SMYD3 (SET and MYND domain containing 3)
- NAV2 (neuron navigator 2)
- ASPH (aspartate beta-hydroxylase)
- MT1X (metallothionein 1X)
- PDLIM5 (PDZ and LIM domain 5)
- SMAD3 (SMAD family member 3)
- PCLO (piccolo presynaptic cytomatrix protein)
- PRKDC (protein kinase, DNA-activated, catalytic subunit)
- PALM2AKAP2 (PALM2 and AKAP2 fusion)
- ABTB2 (ankyrin repeat and BTB domain containing 2)
- IGFBP3 (insulin like growth factor binding protein 3)
- ZNF432 (zinc finger protein 432)
- GBE1 (1,4-alpha-glucan branching enzyme 1)
- SET (SET nuclear proto-oncogene)
- SFPQ (splicing factor proline and glutamine rich)
- UBC (ubiquitin C)
- SLC4A7 (solute carrier family 4 member 7)
- HSPA8 (heat shock protein family A (Hsp70) member 8)
- SPTAN1 (spectrin alpha, non-erythrocytic 1)
- ALCAM (activated leukocyte cell adhesion molecule)
- MCL1 (MCL1 apoptosis regulator, BCL2 family member)
- NIBAN2 (niban apoptosis regulator 2)
- FAM107B (family with sequence similarity 107 member B)
- RPL21 (ribosomal protein L21)
- AKAP9 (A-kinase anchoring protein 9)
- DPM1 (dolichyl-phosphate mannosyltransferase subunit 1, catalytic)
- DDX27 (DEAD-box helicase 27)
- MICAL2 (microtubule associated monooxygenase, calponin and LIM domain containing 2)
- ITGA2 (integrin subunit alpha 2)
- PTPRG (protein tyrosine phosphatase receptor type G)
- ACTN1 (actinin alpha 1)
- DOCK5 (dedicator of cytokinesis 5)
- NAP1L1 (nucleosome assembly protein 1 like 1)
- EEF1A1 (eukaryotic translation elongation factor 1 alpha 1)
- INTS6 (integrator complex subunit 6)
- PRRC2C (proline rich coiled-coil 2C)
- ATXN1 (ataxin 1)
- TASOR2 (transcription activation suppressor family member 2)
- EIF4G3 (eukaryotic translation initiation factor 4 gamma 3)
- PIBF1 (progesterone immunomodulatory binding factor 1)
- MGAT5 (alpha-1,6-mannosylglycoprotein 6-beta-N-acetylglucosaminyltransferase)
- RPS2 (ribosomal protein S2)
- TFDP2 (transcription factor Dp-2)
- GALNT2 (polypeptide N-acetylgalactosaminyltransferase 2)
- EEF1G (eukaryotic translation elongation factor 1 gamma)
- PKP4 (plakophilin 4)
- RPLP0 (ribosomal protein lateral stalk subunit P0)
- NPM1 (nucleophosmin 1)
- SIPA1L1 (signal induced proliferation associated 1 like 1)
- MBNL2 (muscleblind like splicing regulator 2)
- RALY (RALY heterogeneous nuclear ribonucleoprotein)
- YBX3 (Y-box binding protein 3)
- LMO7 (LIM domain 7)
- PPP1R15A (protein phosphatase 1 regulatory subunit 15A)
- TNIK (TRAF2 and NCK interacting kinase)
- HSPH1 (heat shock protein family H (Hsp110) member 1)
- RBM25 (RNA binding motif protein 25)
- CLTC (clathrin heavy chain)
- RUNX1 (RUNX family transcription factor 1)
- HSPA9 (heat shock protein family A (Hsp70) member 9)
- HEXB (hexosaminidase subunit beta)
- DNAJA1 (DnaJ heat shock protein family (Hsp40) member A1)
- YWHAE (tyrosine 3-monooxygenase/tryptophan 5-monooxygenase activation protein epsilon)

Decreased expression (100):
- FN1 (fibronectin 1)
- NALF1 (NALCN channel auxiliary factor 1)
- TRIO (trio Rho guanine nucleotide exchange factor)
- ABI3BP (ABI family member 3 binding protein)
- HSPA5 (heat shock protein family A (Hsp70) member 5)
- HLA-B (major histocompatibility complex, class I, B)
- TPT1 (tumor protein, translationally-controlled 1)
- HSP90B1 (heat shock protein 90 beta family member 1)
- PLIN2 (perilipin 2)
- AKAP12 (A-kinase anchoring protein 12)
- VIM (vimentin)
- NDRG1 (N-myc downstream regulated 1)
- DLG1 (discs large MAGUK scaffold protein 1)
- SCD (stearoyl-CoA desaturase)
- TMSB10 (thymosin beta 10)
- UGCG (UDP-glucose ceramide glucosyltransferase)
- ABCA1 (ATP binding cassette subfamily A member 1)
- GLIS3 (GLIS family zinc finger 3)
- CTSD (cathepsin D)
- CANX (calnexin)
- ACTG1 (actin gamma 1)
- CCBE1 (collagen and calcium binding EGF domains 1)
- TUBB (tubulin beta class I)
- CXCL8 (C-X-C motif chemokine ligand 8)
- SOD2 (superoxide dismutase 2)
- YWHAZ (tyrosine 3-monooxygenase/tryptophan 5-monooxygenase activation protein zeta)
- POTEF (POTE ankyrin domain family member F)
- ATP13A3 (ATPase 13A3)
- WSB1 (WD repeat and SOCS box containing 1)
- RPLP2 (ribosomal protein lateral stalk subunit P2)
- PHACTR1 (phosphatase and actin regulator 1)
- TFPI (tissue factor pathway inhibitor)
- RPS25 (ribosomal protein S25)
- TGFB2 (transforming growth factor beta 2)
- PTMA (prothymosin alpha)
- RPS27A (ribosomal protein S27a)
- ZFP36L1 (ZFP36 like 1 zinc finger CCCH-type)
- RPL37A (ribosomal protein L37a)
- RPS29 (ribosomal protein S29)
- TMEM178B (transmembrane protein 178B)
- TPM1 (tropomyosin 1)
- MAP4 (microtubule associated protein 4)
- RPL35A (ribosomal protein L35a)
- KMT2E (lysine methyltransferase 2E (inactive))
- POSTN (periostin)
- COL5A2 (collagen type V alpha 2 chain)
- MMP12 (matrix metallopeptidase 12)
- MARCKS (myristoylated alanine rich protein kinase C substrate)
- RPS11 (ribosomal protein S11)
- PLCB4 (phospholipase C beta 4)
- KLF7 (KLF transcription factor 7)
- TNS3 (tensin 3)
- RPL36A (ribosomal protein L36a)
- RPS24 (ribosomal protein S24)
- IER3 (immediate early response 3)
- RBPJ (recombination signal binding protein for immunoglobulin kappa J region)
- RPS12 (ribosomal protein S12)
- FGFR1 (fibroblast growth factor receptor 1)
- COL5A1 (collagen type V alpha 1 chain)
- ERGIC1 (endoplasmic reticulum-golgi intermediate compartment 1)
- RPL31 (ribosomal protein L31)
- RBM39 (RNA binding motif protein 39)
- CUL4B (cullin 4B)
- MARCHF6 (membrane associated ring-CH-type finger 6)
- VEGFA (vascular endothelial growth factor A)
- USP3 (ubiquitin specific peptidase 3)
- NPEPPS (aminopeptidase puromycin sensitive)
- RPS21 (ribosomal protein S21)
- PTTG1IP (PTTG1 interacting protein)
- MAP1B (microtubule associated protein 1B)
- ADAMTS6 (ADAM metallopeptidase with thrombospondin type 1 motif 6)
- NUP58 (nucleoporin 58)
- VCL (vinculin)
- P4HB (prolyl 4-hydroxylase subunit beta)
- SPARC (secreted protein acidic and cysteine rich)
- ADM (adrenomedullin)
- RPL28 (ribosomal protein L28)
- GNB1 (G protein subunit beta 1)
- SLC12A8 (solute carrier family 12 member 8)
- SULF1 (sulfatase 1)
- RAB6A (RAB6A, member RAS oncogene family)
- GNB4 (G protein subunit beta 4)
- PTPRF (protein tyrosine phosphatase receptor type F)
- BCAT1 (branched chain amino acid transaminase 1)
- DRAM1 (DNA damage regulated autophagy modulator 1)
- TNFAIP3 (TNF alpha induced protein 3)
- SEMA5A (semaphorin 5A)
- CADM1 (cell adhesion molecule 1)
- PDIA3 (protein disulfide isomerase family A member 3)
- WTAP (WT1 associated protein)
- RPS6 (ribosomal protein S6)
- DIAPH3 (diaphanous related formin 3)
- SLC38A2 (solute carrier family 38 member 2)
- SEC61A1 (SEC61 translocon subunit alpha 1)
- UBE2E2 (ubiquitin conjugating enzyme E2 E2)
- ARL6IP1 (ARL6 interacting reticulophagy regulator 1)
- TLN1 (talin 1)
- RPS10 (ribosomal protein S10)
- RPS23 (ribosomal protein S23)
- S100A9 (S100 calcium binding protein A9)
